Gene list: PIGR
Organism: Homo sapiens
Source: Harmonizome dataset LINCS L1000 CMAP CRISPR Knockout Consensus Signatures
Set type: gene perturbation
Association: gene-gene associations by differential expression of gene A following perturbation of gene B
Measurement: gene expression by L1000 assay
polymeric immunoglobulin receptor. This gene is a member of the immunoglobulin superfamily. The encoded poly-Ig receptor binds polymeric immunoglobulin molecules at the basolateral surface of epithelial cells; the complex is then transported across the cell to be secreted at the apical surface. A significant association was found between immunoglobulin A nephropathy and several SNPs in this gene.[provided by RefSeq, Sep 2009] (NCBI Entrez Gene Database, 5284)
Link: https://ncbi.nlm.nih.gov/gene/5284

Increased expression (249):
HOPX, ADI1, EMX2, MDK, SCGB2A1, GULP1, CHP1, PRUNE2, DLK1, PCP4, AMDHD2, S100P, RAMP1, MOXD1, MEIS1, IFIT1, ISG15, MSLN, SCAND1, PEG3, SRPX, NHS, NPIPB3, ECI2, IGFBP2,
IFI27, ARHGAP6, ECM1, ABCC4, GSTA4, BCHE, PRAME, WT1, NPY, MAGEA3, SCG5, DES, SNHG32, OSR2, SLC1A1, SERPINB6, FAM162A, PRKD1, APOBEC3G, RPS5, TYRP1, AQP3, SPOCK1, PSMB8, UCHL1,
TGFBR3, IFI35, CALML5, ID3, GPX1, REEP1, NUSAP1, UBE2L6, DEGS1, QPRT, ATXN1, CLEC11A, PKIG, KRT10, SLC25A6, LAGE3, NVL, PLP1, WNT5A, SLC47A1, NDUFB7, ATP5MC2, ETFB, BNIP3, CYBRD1,
MAF, NR0B1, KRT7, BIN1, IFITM3, DIPK1A, SKIC8, PIN1, MSRB2, UROS, ADAMTS5, HERC6, USP18, GOLGA8A, BAD, QPCT, CD69, EDF1, PCSK1N, ANXA6, CAPN3, OGDHL, GYPC, CCNB1IP1, GSTM3,
RHOC, WASHC3, FST, FOLR1, CAMK2N1, ACP3, RNF167, IFI6, CUEDC2, RPP40, AMIGO2, COCH, AKAP12, SERPINE2, GPM6A, CLTB, ODC1, LAMC1, DDT, MYL6B, DKK1, SLC39A4, LAMP5, IL13RA2, MAGEA1,
TNIK, HOXB6, PUF60, PSMB9, ATP2B4, HOXB2, SORD, CH25H, SEMA3B, PDGFRA, EEF1D, NDN, MARCKSL1, HLA-B, TMSB15A, CD200, MGMT, PACSIN3, DMAC2L, TAC1, KRT2, HOXB7, AP2S1, SSR4, LY6E,
MUC16, MEN1, PRKACB, PENK, AHCY, COL4A5, MMP11, P2RY14, TLCD3A, ADAMTS1, TSPAN8, PRKCQ, PRSS21, NDUFB11, CACNA2D3, SNHG14, MAGEB2, GET3, ZFPM2, MGST2, PPP1R14B, LONP2, FGF13, RPL10, FLNC,
KLK5, SNAP23, AFP, AMH, OGN, BAMBI, HSDL2, NID1, ZNF266, UBE2S, CHKB, RFXANK, ELP5, EVC, SCNN1A, GJA1, OAS1, ASS1, LPAR1, XIC, RCAN2, ARMCX6, VPREB1, CTSH, TSNAX,
MATN2, PRPF4, F2R, COPE, MAGEA12, RPS9, FBN2, LAPTM4B, HERC5, IER3, JAM3, ARID4A, SPRY4, SH3BGR, SLC3A1, POPDC3, CLGN, PFDN5, FLRT3, GOLGA8H, GUSBP3, TIMM22, PLLP, LGALS1, NSG1,
MLF1, MXRA7, GNAS, COL7A1, BASP1, NUPR1, TMOD1, MICA, HPGD, JUNB, EIF3G, CARHSP1, DNM3, MX1, TSEN2, IFI44, PDCD6, GATA2, OTULINL, MEF2C, SNCA, ATOX1, AOPEP, SPINK5

Decreased expression (250):
NFKBIE, GLUL, CHI3L1, MARCKS, S100A8, HLA-DQA1, KRT23, FABP4, CTSZ, LYZ, NBPF10, EREG, ZBTB18, POSTN, STEAP3, TBC1D9, CYP1B1, SLC25A13, MET, PLIN1, EML4, AZGP1, AUTS2, HMGB1, CTSS,
CD40, SPTBN1, ACSL1, P2RX5, VWF, TPD52, PELI1, MGLL, CYBB, POU2AF1, MYO1B, G0S2, SRC, PRR7, FMO3, AQP9, EMP1, EIF4G1, SDC2, DHCR24, CES1, NOTCH2, LMAN1, TLR4, GRK5,
TMEM176B, GLS, SPRR3, CCT6A, ACKR3, SLC30A1, SLC29A1, BHLHE41, TAGLN, RTN4, CDK5R1, BEX1, RAB11FIP1, FPR3, DOCK9, ZBTB35, CFD, MCOLN1, MNAT1, INSR, CYP2B6, SIRT3, FBP1, HACD3, FGFR2,
PCDH17, RCBTB2, AREG, DDX21, RB1, ETS1, CMAHP, JCHAIN, SQLE, CEBPA, ADAM9, CPB1, ELL2, MS4A1, EFHD1, SCARB2, PLXNB2, KCTD12, CASP10, DUSP5, SAA4, LY96, IL1RN, TBL1XR1, SMAD7,
OLFM1, MSH2, SLCO4A1, ITGA6, MYB, VTCN1, USP10, BLTP2, ACP5, CPE, SUSD4, ADGRL2, CTIF, THBD, MDFIC, GABRP, SOX9, HK2, BTBD3, SLAMF7, S100A9, PFKFB3, NCOA3, EXOC5, ARHGDIB,
SEC14L1, PID1, KIF14, GBA1LP, SLC39A6, SCD, IFNGR1, ADH1B, CD36, MMP9, ARID1A, PCNA, CANX, HPX, CD38, YES1, DCPH1, SUN1, TACC1, YWHAZ, SIRPA, ACTR2, PPP1R13L, AVL9, IKZF1,
ATAD2, ZNF395, SLC19A2, ZMIZ1, CARMIL1, ADAM10, NHERF1, H2AC6, ANP32A, KDM3B, PLPBP, STX3, ANO1, LGALS4, SRSF1, AQP1, RASA4, TMOD3, BMAL2, CHIT1, CYP2E1, EIF1AY, RAB2A, HMGCS2, EZR,
ZNF281, SLC7A7, ARL4A, ADIPOQ, CHD7, POLR2D, NFE2L3, ELOVL2, CHD1, SEC62, ALB, BCAT2, HSD17B6, RHOBTB1, EIF6, CFB, STAT6, BUB1, LEPR, ELN, GNE, ADH1A, YWHAB, UGP2, MTUS1,
ITGBL1, CYP27B1, KCNJ2, MYO1D, TCF7L1, NFE2L2, SERTAD2, NOTCH3, NUCLEOLIN, PPP2CB, HNRNPA2B1, CPD, EDEM3, MICAL2, SPR, FYB1, ENAH, ATP6V1B2, PPFIA1, INSIG1, RARRES2, NCF2, DUOX2, CAB39, PAPSS1,
CDV3, PHLPP1, PIGR, ANXA3, CDK5RAP3, MYBL1, HK3, MMP12, CHD4, C4BPA, DEPP1, S100A12, CD163, PEX1, CFHR2, COL3A1, RRBP1, HBB, PBK, GNA13, USP47, NTRK2, ARMCX2, ATP6V1C1, FGD6
